Set: CRCGN013_HEPG2_24H:M14
Species: Homo sapiens
Database: Harmonizome dataset Carcinogenome Chemical Perturbation Carcinogenicity Signatures
Description: sodium (e)-4-hydroxy-3-((4-sulfonatonaphthalen-1-yl)diazenyl)naphthalene-1-sulfonate 10.95 um perturbation at 24 h in HEPG2 (Carcinogenome)
Set type: small molecule perturbation
Association: gene-small molecule perturbation associations by differential expression of gene following small molecule perturbation
Measurement: gene expression by L1000 assay

Increased expression (23):
- GNAI1 (G protein subunit alpha i1)
- SSBP2 (single stranded DNA binding protein 2)
- ABCC5 (ATP binding cassette subfamily C member 5)
- SUV39H1 (SUV39H1 histone lysine methyltransferase)
- LOC122526780 (uncharacterized LOC122526780)
- STAP2 (signal transducing adaptor family member 2)
- CARMIL1 (capping protein regulator and myosin 1 linker 1)
- STK10 (serine/threonine kinase 10)
- KCNK1 (potassium two pore domain channel subfamily K member 1)
- UBQLN2 (ubiquilin 2)
- MYLK (myosin light chain kinase)
- IKBKE (inhibitor of nuclear factor kappa B kinase subunit epsilon)
- TBP (TATA-box binding protein)
- RAB4A (RAB4A, member RAS oncogene family)
- ST3GAL5 (ST3 beta-galactoside alpha-2,3-sialyltransferase 5)
- SMAD3 (SMAD family member 3)
- LCN2 (lipocalin 2)
- HLA-DRA (major histocompatibility complex, class II, DR alpha)
- PSMB8 (proteasome 20S subunit beta 8)
- PFKL (phosphofructokinase, liver type)
- DNAJC15 (DnaJ heat shock protein family (Hsp40) member C15)
- PCDHB11 (protocadherin beta 11)
- AAAS (aladin WD repeat nucleoporin)

Decreased expression (25):
IARS2, GNAS, PKIG, LDHD, RPN1, DNAJA3, VAT1, TARBP1, PPP2R3C, CCDC86, ITGAE, TM9SF3, PCNA, EIF5, HMGCS1, CTSD, CASP3, DHRS7, SUPV3L1, ILK, AZGP1, GDF15, CCNB1, METTL22, PSMC1
